# GSE210580_3_v_11_rag2_mouse

Organism: Mus musculus (genes given as human orthologs)
Source: Harmonizome dataset RummaGEO Gene Perturbation Signatures
Set type: gene perturbation
Association: gene-gene perturbation associations by differential expression of genes across RNA-seq samples from NCBI GEO
Measurement: gene expression by RNA-seq

oligodendrocyte control pair cerebral cortex rag2 sex vs astrocyte ko pair cerebral cortex rag2 / sex female (RummaGEO, )

Increased expression (752):
ABAT, ABCB9, ABCD2, ABHD3, ABHD6, ACAA2, ACADM, ACADVL, ACOT11, ACOX1, ACSBG1, ACSL3, ACSL6, ACSS1, ACSS2, ADAMTS9, ADCY2, ADCYAP1R1, ADD3, ADGRE5, ADGRG1, ADHFE1, AGL, AGPAT3, AGPAT5,
AHCYL1, AK4, AKR1E2, AKT2, ALCAM, ALDH1L1, ALDH2, ALDH6A1, ALDOC, ALMS1, ALPK1, ALPL, AMIGO2, AMOTL1, AMPD2, ANKRD29, ANKRD9, ANXA6, AOX1, APH1B, APLN, APOC1, APOE, APPL2, AQP4,
ARHGAP5, ARHGEF12, ARHGEF18, ARHGEF19, ARHGEF26, ARHGEF39, ARHGEF4, ARHGEF40, ARID5A, ASB8, ASRGL1, ASTN1, ATL2, ATOH8, ATP13A4, ATP13A5, ATP1B2, ATP5F1A, ATP5F1C, ATP5MC3, ATP5MG, B3GALT1, BCAN, BCL11B, BCL2,
BCL2L12, BHLHE40, BIRC7, BMP6, BMPR1B, BNIPL, BTBD17, BTD, BTG2, C10orf62, C1orf198, C1S, C2orf72, CABLES1, CACHD1, CADM1, CAND2, CAPN11, CAPN2, CARMIL1, CASKIN1, CATIP, CBS, CC2D2A, CCDC136,
CCDC141, CCDC190, CCDC51, CCDC69, CCN1, CCND2, CCNO, CD63, CDCA7, CDH11, CDH2, CDH26, CDH4, CECR2, CELSR1, CEP85L, CERS1, CFAP97D2, CHI3L1, CHRDL1, CHST1, CHST10, CHST2, CHSY1, CIMAP1A,
CKAP5, CKB, CLDN10, CLU, CLUH, CLYBL, CNN3, CNTFR, COL11A2, COL4A5, COL5A2, COLGALT2, COQ10B, COX5A, CPA4, CPE, CPEB4, CPNE2, CPT1A, CRISPLD2, CROT, CRY2, CS, CSDC2, CSGALNACT1,
CSPG5, CTH, CTNND2, CTSF, CTSO, CTXND1, CXCL14, CYC1, CYCS, DAAM2, DAB1, DAG1, DBI, DBP, DBX2, DDAH1, DDHD1, DDIT4L, DECR1, DENND1A, DHCR7, DHRS11, DHRS3, DHX35, DIO2,
DKK3, DLC1, DNMT3B, DOK7, DPF3, DPY19L3, DRP2, DTNA, DUSP1, DZIP1L, ECE1, ECHDC3, ECI1, ECI2, EDNRB, EFEMP1, EFR3B, EGFL8, EGFR, EIF2AK2, ELMO2, ELMOD3, ELOVL2, ELOVL5, EMC3,
EMX2, ENHO, ENTPD2, EOGT, EPB41L5, EPCIP, EPHB4, EPHX2, EPS8, ERC1, ERCC5, ETFA, ETNPPL, EVA1A, EXOC3L4, EZR, FABP7, FADS1, FADS2, FAM107A, FAM13C, FAM163A, FAM171B, FAM181A, FAM181B,
FAM184A, FAM184B, FAM20A, FAM20C, FARP1, FAT4, FBLN1, FBXO10, FBXO44, FDFT1, FERMT2, FGD6, FGFR1, FGFR3, FGFRL1, FJX1, FMC1, FMO4, FOS, FOXO1, FREM2, FRMD4A, FSTL1, FUCA2, FXYD1,
FZD1, FZD2, GABBR1, GABRB1, GABRG1, GADD45G, GAPDH, GAS1, GCK, GCNT4, GCSH, GDF10, GDPD2, GFAP, GHRL, GJA1, GJB2, GJB6, GLB1L, GLDC, GLI2, GLI3, GLIS3, GLUD1, GLUL,
GNA13, GNAO1, GNG12, GNG5, GOLGA1, GPAM, GPC5, GPC6, GPD2, GPLD1, GPM6A, GPR146, GPR179, GPR19, GPR37L1, GRIN2C, GRINA, GRK3, GRM3, GSAP, GSTT1, GUCY2D, GULP1, GYS1, H3C1,
HACD2, HACD3, HADHB, HAPLN1, HAPLN3, HDHD5, HEPACAM, HEPH, HES1, HES5, HEY1, HIBCH, HMCN2, HMGCR, HMGCS1, HMGCS2, HMGN3, HOPX, HPDL, HPX, HRH1, HSD11B1, HSDL2, HSPB8, HTRA1,
HYAL1, HYKK, ID1, ID2, ID4, IDE, IDH2, IDH3B, IDI1, IDUA, IGDCC4, IGFBP2, IGFBP5, IL17RD, IL18, IMPA2, INSIG1, IRAK2, ITGA6, ITIH3, ITIH5, ITM2C, IVD, JAM2, KCNK1,
KCNK2, KCNN2, KCNN3, KCTD14, KIAA0040, KIAA1210, KIAA1755, KIAA2012, KIDINS220, KIFC3, KIRREL2, KLHDC7A, KLHL32, KRABD3, KRT28, KY, LAMA2, LAMA3, LAPTM4A, LCAT, LDHA, LDHB, LENG8, LFNG, LGI4,
LGR4, LGR6, LHX2, LIX1, LMAN1, LONRF3, LPCAT3, LPP, LRIG1, LRP4, LRRC27, LRRC58, LRRC75A, LRRC75B, LRRC9, LRTM2, LSAMP, LUZP2, LXN, LYPD6, MACF1, MAGED2, MANSC1, MAOB, MCC,
MERTK, MFAP3L, MFGE8, MFHAS1, MFN1, MFSD11, MGLL, MGST1, MIA, MIP, MLC1, MMD2, MPP7, MR1, MRO, MROH7, MSI1, MSI2, MSMO1, MTNR1B, MTSS2, MUC1, MVK, MYO10, MYOC,
MYOM3, MYORG, NAA80, NAAA, NADK2, NAPRT, NCAN, NCKAP5, NCOA1, NDP, NDRG2, NDUFA6, NDUFAB1, NEBL, NECTIN3, NELFA, NHERF1, NHSL1, NID2, NKAIN4, NLN, NLRX1, NOTCH1, NOTCH2, NPAS3,
NPEPL1, NPHS1, NR1D1, NR1H3, NR2E1, NR4A1, NRCAM, NSDHL, NTM, NTMT2, NTRK2, NTSR2, NWD1, OAT, OGT, OMG, OPHN1, OPLAH, OTC, OTX1, OXCT1, P2RX6, PACRG, PAM16, PAMR1,
PAQR7, PAQR8, PARD3B, PAX6, PBX1, PBXIP1, PCDH18, PCDHB14, PCDHGC3, PCDHGC5, PCTP, PDGFD, PDK2, PDK4, PDLIM4, PDLIM5, PDP2, PDPN, PER3, PFKFB4, PGK1, PGM1, PHKG1, PHYHIPL, PIERCE1,
PIGQ, PIGS, PIK3IP1, PITPNC1, PKDREJ, PLA2G7, PLCB3, PLCD4, PLPP3, PLXNB1, PM20D1, PMM1, PNISR, PNP, PNPLA7, PNRC2, POGLUT3, POLR3H, POMT2, POR, POU3F4, PPARA, PPARGC1A, PPIC, PPIL6,
PPP1R3C, PPP1R3G, PPP2R5A, PRDM16, PRDX5, PRELP, PREX2, PRKD1, PRNP, PRODH, PRR5, PRRX2, PRSS50, PRXL2A, PSAP, PSD2, PSPH, PTAR1, PTCH1, PTCHD4, PTN, PTPN13, PTPRZ1, PTTG1IP, PYGB,
PYGM, RABEP1, RAMP1, RANBP3L, RAPGEF3, RARRES2, RASA2, RB1, RBP1, RBPMS2, RCN2, RETSAT, RFTN2, RFX3, RFX4, RFXANK, RGCC, RGS12, RGS20, RHBDF1, RHCG, RMND1, RNASE1, RNASE13, RNF182,
RNF215, RORB, RPE65, RPP14, RREB1, RSPH9, RSRP1, S1PR1, SALL2, SALL3, SARDH, SCARA3, SCG3, SCPPPQ1, SCTR, SDC2, SDC4, SDHB, SDSL, SEC14L2, SEMA4B, SENP3, SERPINE2, SESN1, SESN3,
SFT2D2, SFXN5, SH2D6, SH3PXD2B, SIAE, SIX5, SLC12A4, SLC13A5, SLC14A1, SLC15A2, SLC1A2, SLC1A3, SLC1A4, SLC20A1, SLC25A18, SLC25A3, SLC25A34, SLC25A4, SLC25A42, SLC26A1, SLC27A1, SLC29A2, SLC2A1, SLC2A10, SLC2A4,
SLC30A10, SLC30A6, SLC33A1, SLC35D1, SLC38A12, SLC38A3, SLC39A12, SLC3A2, SLC41A1, SLC49A3, SLC4A4, SLC68A1, SLC6A1, SLC6A11, SLC7A10, SLC7A11, SLC7A2, SLCO1C1, SLITRK2, SMIM3, SMIM38, SMIM45, SMO, SMOX, SMPD1,
SMPDL3A, SNTB1, SOAT1, SORCS2, SOSTDC1, SOX18, SOX2, SOX9, SPAG9, SPARCL1, SPATA3, SPIRE1, SPRY2, ST6GALNAC5, STEAP3, STK17B, STON2, STPG3, STT3B, SUCLG1, SUGCT, SYNE1, TAGLN3, TBC1D19, TCIM,
TCTN1, TEAD1, TEAD3, TEKT1, TEKT4, TENM3, TEX9, TFCP2L1, TGFB2, THBS4, THRSP, TIFA, TIMP3, TIMP4, TLCD1, TLR3, TM9SF2, TMEM176A, TMEM44, TMEM53, TNFAIP8, TNFRSF19, TOM1L1, TOM1L2, TP63,
TPBGL, TPCN1, TPMT, TPP1, TPRKB, TRAK1, TRIL, TRIM9, TRPS1, TSKU, TSPAN7, TST, TTC16, TTC23, TTLL8, TTYH1, TTYH3, TUBB2A, TULP3, TXNDC5, UBR7, UCN, UCP3, UGP2, UPP1,
USP18, USP2, USP53, VCL, VEGFA, VPS26C, WASHC2C, WFDC1, WFS1, WHAMM, WNT7A, WNT7B, WWC1, XPR1, ZBTB20, ZBTB41, ZEB1, ZFP36L2, ZHX3, ZIC2, ZNF219, ZNF423, ZNF521, ZNF641, ZNF660,
ZNRF3, ZSWIM7

Decreased expression (1131):
KIF5C EEF1A1 RPSA PTPDC1 MEGF9 CRYBG3 ARHGEF2 CNKSR2 DNM1 ASPA C10orf90 LCP1 FSD1L RPS19 MLIP SLC25A51 LBR CAMK2N2 MAGEE2 STMN3 RAB15 SPTBN2 VMA21 POLR2A HDGFL3
CHL1 STX1B VSTM2B ABCG1 TSPAN17 ELL2 NAV1 C21orf91 GRIN1 ANKRD44 GLS DOCK2 PRICKLE1 RPH3A DPYSL2 RUBCN OPALIN GATAD2B SLIT3 CIT GID4 ADD2 FOXN3 COBLL1 KLHL4
DPP6 GPR27 ABCA2 RPL35 HPCAL4 EPB41L4B KCNQ2 PIP5K1C APP GAS7 CREB5 SLC8A1 SLC12A6 RPL30 STAC2 MAP6D1 DNAH5 RAB6B ADSS1 PROX1 PRKACB ARFGEF3 TAFA1 TTLL7 FNBP1L
RPS5 CCKBR MMP17 CAB39 ACSL1 CEP85 ST6GAL2 PWWP2A MAST1 CYGB PCDH9 EIF4B CALM2 GRIN2A FGD3 FSCN1 ELOVL7 TUB ARHGEF3 CREBRF NCOA7 ATP6AP2 TMSB4X EPB41L1 ELFN2
FBXW7 RPS25 NCOA3 GPRIN1 PRRG3 HSP90AA1 SPRYD7 RNF7 SPNS2 ANKS1B PRICKLE2 IQSEC3 ZNF711 R3HDM1 ADAM22 SYT1 SGK1 SLC35F1 RNF150 ZBTB7A KCTD3 SNCA NBEA UNC5A TPST1
LRRC26 DST AFF2 ACTN1 NLGN2 BEX2 NHSL2 GRM5 NENF SLC38A8 NCDN PIP4K2A MARCKSL1 TENT5A PPP2R2C NPTXR TPRN UNC80 ABHD2 NFE2L3 TMEM240 NPM1 RCBTB1 RAB6A SHTN1
SRI PAK1 NRBP2 MAP1B TMEM151A PLXNB3 SHANK1 SOWAHA RAP2A CENPB AGAP2 CACNA1G IFTAP TRAK2 SPRN TPD52 SEPTIN4 RMND5A CYFIP2 KLHL34 ATCAY APBB1IP SLC25A27 SLC15A3 AK5
COBL PTPN5 STK26 NRSN1 CORT CHN2 DUSP26 RBFOX2 PLCL1 EIF4H SLITRK3 SNTG1 FMN1 CACNA1A DOCK5 CLGN DIXDC1 NINJ2 JPH3 RPL21 KLHL2 SEZ6L2 MRTFB RAP1GDS1 SLC1A1
KIF21A CAMKV PCP4 RPS29 ICA1 PLEKHH1 C22orf23 KCNT2 PPP2R2A CAMTA1 TRANK1 PHF24 RTF1 FRMD4B CCNI DLGAP3 FBRS RNF144B DLGAP4 DDN CPLX1 GBGT1 GABRG2 PIANP ZFHX4
ABCA9 FAM169A RPL32 ENC1 HIVEP2 NALCN ZDHHC2 NPSR1 RPS6 PLEKHH2 CSMD1 DENND5B MAN2A2 FAM135B STAB1 SLC15A4 AGPAT4 GUCY1A2 CACNG4 RNF152 SH3GLB1 CX3CR1 CSMD2 ADCY5 SLC2A3
TSPAN2 ZDHHC20 TENM2 HK3 RPL14 KIF1A SLC24A2 SLC4A10 ARVCF TRHDE CFL2 TLR7 SPOP DLX6 TLCD3A NUCLEOLIN CDK5R1 CSMD3 NDRG1 CLDN11 TNNI1 NETO1 ZMIZ2 KCNH7 MORF4L2
SYT7 DUSP7 SMARCC2 MAPK8IP1 ZNF281 PRKCZ MAPK9 CDKL2 TTC7B PTPRD SLC6A6 DOK6 B3GALNT1 MYRF OPRL1 GNG4 SYNPO RPL27A ANKRD34A RPS26 EVI2A CEP72 NKAIN3 RNF130 KIF5B
ITPR1 MBNL2 CALY SYN1 SLITRK4 C1QC B4GALNT1 CREG2 RASGRP3 MCF2L FBXL2 ADAMTS4 GATM GNG2 GAL3ST1 AKAP12 RCAN2 AGAP1 SLAIN1 DYNC1LI2 HCN1 KLC1 ZNF706 FBXO7 SEPTIN3
PRUNE2 PIK3CD KSR2 DNAJC6 IQGAP2 SERINC5 KIAA1217 RAP1A PPM1L LCOR MMP2 PEG10 SLIT2 PLP1 GABRA3 PDE8A FRMPD3 ADAMTS2 BEND6 CILK1 RPL22 PEX5L ETV1 SELENOW DNTT
TNKS ELAPOR1 RPL13A ZEB2 HCLS1 PTPRE CNNM1 FRRS1L GLCCI1 ENPP2 PRRT3 NEUROD2 EGR4 ARHGEF10 NOP53 CHST3 MRTFA CYLD FAIM2 TACC1 CRMP1 CACNA1B SPOCK3 C1orf21 TUBB6
ALDH1L2 TRIM2 RPL39 ADCY1 USP30 SNAP91 DACT3 SHISA7 MAP3K10 PRKCA TTLL10 SRCIN1 SYNJ1 HCST ADO OXSR1 CTXN1 SEZ6L MYT1L DSCAML1 ATP9A NIPAL3 CEP170 NAP1L1 QPCT
DYNC1H1 LRFN5 SEPTIN2 RPS24 FBXL16 PIGA ST6GALNAC3 KIFC2 MPPED1 SEPTIN7 KRAS ZNF652 LONRF1 IGF1 ARHGAP33 RPL24 PRDM8 SH3KBP1 MYH7 WNK1 CPNE6 GABRB3 MTA3 PRKCB CDH13
PPP1R9B GNG3 MEGF11 DOCK3 LMTK2 DIRAS1 PITPNM3 PTPRN2 CEP170B ELAVL3 PLS1 DUSP3 RPS6KA3 SHANK2 ASAP1 NOVA2 SH3D19 PRR5L NTRK3 PSD3 RPL31 RTN2 RHOG ZNFX1 SEMA7A
NUAK1 AKAP5 KCNB1 CELF3 XAF1 MLPH ATP1A3 TMEM163 DESI1 TMEM63C PARVB GARNL3 TMEM151B PF4 PRKCG TUBB4A PRRT1 AIM2 SV2A MAP3K13 KLF13 HNRNPA1 PDZD2 FNBP1 RNF220
RPS3 ITGAM SNX6 PIK3CG RAPGEF2 ITGA9 RPLP1 KCNMA1 TBC1D9 ATP2B1 STMN4 EPHA6 LRRC7 SEMA6A YPEL4 GMFB NIBAN1 EGR3 TRPC5OS GRM7 CDK18 RPS11 STK39 CHRNA4 TEX2
IL10RA NFASC MARCKS MAP6 EGR1 SCN3A SYT4 CCSAP GNAL AFAP1L1 NKAIN2 KIAA1958 FTH1 GPR84 CRTC1 SERINC3 ZDHHC9 PKNOX2 SLC6A17 FKBP1A SLC38A2 ACOT7 PRKCE CPD PCBP3
SERP2 ONECUT2 CDON HAP1 RPS27A CDH7 NRG3 EGR2 GJC3 ULK2 NEU4 MAMLD1 SORT1 MTMR6 ANKRD33B RPL37A SLC16A7 PLEKHA5 NALF2 KCNAB2 YAF2 SUSD4 RABGAP1L DPP10 GRIK3
KCNA6 GPR17 CDH8 HABP4 PAK3 ATP2B3 PLEKHG3 TNK2 EFHD1 STK32C EML2 RPL28 RASGEF1B MEST NCALD SIPA1L1 DNM3 TMEM132B CAMK2B NUDT14 KIAA1549L PRDM1 SCRT1 SNX5 DENND5A
TYRO3 MYH3 ANK3 SYNJ2 PTPRK CELF4 GRIK2 MARCHF8 NECTIN1 ANKUB1 PCDHAC2 RIMS2 ARHGAP27 ADAM19 BRSK1 BCAS1 CTSS SLITRK1 TMEFF1 CPEB2 UHMK1 RNF157 TMCC2 LZTS1 EEF1B2
AOPEP PPP1R14A CCL5 PHACTR1 SLC7A8 KIT DENND11 WIPF2 LMTK3 SORCS1 ANLN MAP1A TMOD1 PDE2A FRMD5 KIF3C ZBTB38 ERMN FA2H QDPR SORBS2 ARC GPR88 MTMR7 RGS10
HSP90AB1 TP53INP2 EEIG2 DDX10 PABPC1 UNC13A CRACDL CACNA1C PAQR9 ANO4 CALN1 DIP2A MAMSTR AKTIP DYNC1LI1 ARID5B NAV3 DSCAM LYPD1 CCP110 PCLO RPS23 PLPPR5 DYNLL2 CDC42BPA
RPL6 ARHGAP23 MTF1 GABRB2 STRN DBNDD2 TBC1D16 CACNA1I PAK5 P2RY12 GAB2 CACNA1E DENND4A PTAFR VXN CNTN1 UCHL1 PLLP S1PR5 NFYA PLXNA4 GRIA3 RPS21 SYT13 CELF5
ARPC5 KCTD12 ARF3 ARMH4 RGS8 JCHAIN KIF1B TNR TIAM1 SH3PXD2A RAPGEF5 RUSC2 MYO5A MAP7 RAPH1 CDC42SE2 ST18 CLIC4 TSPOAP1 CACNG7 LCP2 USP48 NPTX1 GALNT13 HYCC1
PPP1R21 LRRC8D NRDC HECW2 ADAP2 RPS2 B3GAT1 WASF2 APOD CHRM1 TMEM108 CDK19 GSN CADM3 PPFIBP1 SPI1 C5orf24 IL1RAP RPL23 HOMER2 LRP1B ADRA1D SMARCD1 GDAP1 HTR5A
SLC60A1 OLIG1 MAP4 HID1 GIT1 SYNGR3 ANKIB1 TMEM88 OPCML RNASEL HSPH1 RPL41 TCF20 BCL3 DPY19L1 ARPP19 OLFML3 SPTLC2 ELMO1 RPL36A KCNMB4 PCNP ELFN1 JCAD SUSD5
DSTN NACAD OSBPL1A AGTPBP1 LRRC8B ENPP6 APBA1 CNOT6L IGSF9B PRRG1 CABP1 SPTBN1 MYO1B LGI3 SKIL TRIM59 KIF5A RGS1 EID1 ABLIM2 FMNL1 SYT16 ARPC1A CSF1R KCNK3
CACNB3 LSM14A B3GNT7 TSHZ2 ATRN MOG KCNA1 KCNQ5 SPOCK1 ARK2C RELL2 RPL18A GNAI1 CNIH2 CLOCK RBFOX3 RANGAP1 CHST15 MREG ATP1A1 EEF1A2 TPPP3 RALGAPA2 NUDT4 SNX30
MGAT4A ZNF704 SAMD12 SCN2B PDE4D PCDHA5 PKP4 SLC12A2 PLPPR1 DGKI SHANK3 PLEKHB1 TMEM33 RNF227 RPL11 RAPGEFL1 MYO9A NCF1 OTUD7B PRR18 LZTS3 POU3F1 BSN LTF RNF13
TUBA1A CPOX TIPE3 RETREG1 CXADR PDGFA SLPI JAKMIP3 FOXP4 RASAL1 ST3GAL1 SH3BGRL3 DCTN1 MAP4K4 YPEL2 NRXN3 JPH4 EFNB3 BEGAIN REEP1 CDH6 NEFL EXOC6B ERBB4 HNRNPUL2
KNDC1 SECISBP2L BAIAP2 NELL2 ATP1B3 CAMKK2 PTP4A2 TMEM98 TMEFF2 TRPC5 LPL MYO5B ZDHHC14 PPP1R16B SAMD4A SLC44A1 PANX2 FAU CERS6 PRPS2 TRPT1 ACAP2 INPP5J DUSP10 BICC1
PTPRC APLP1 PNMA8C RPL7 APBB1 ASXL3 STX6 CFH MLLT11 PFDN2 ANO3 EPB41L3 SOX10 NEXMIF FBXO32 RPL38 CNP SYTL2 LGI2 YWHAQ SPTB PACSIN1 SIK2 ZNF536 OXR1
RPL34 SEZ6 TPPP NAA50 KCNC3 BIN1 ARHGAP20 LRRTM4 RPS3A ERBIN MEF2A SPOCK2 RPS15 RPL9 COX6A1 TTBK2 SCN8A PDGFRA RASGEF1A CHGB SSH2 RAPGEF4 PPP1CB TRIM36 BASP1
MYO1G GPR34 MFSD6 MACIR NALF1 GPR22 FOXP1 ACKR1 MAN1A2 MAP7D2 POGK TMEM278 RPL26 CD200 STX1A MZB1 RC3H1 RPS17 CDKL5 TICAM2 GRB14 CACNA2D1 CACNB4 TENM1 ENTREP2
SLC35F3 ENDOD1 DLGAP2 CRIM1 PTPRN TUBA1C FAM81A RPS20 MTURN HECTD4 FAM163B DKK1 WSB2 RAP1GAP2 RTN4 SSTR1 SPTBN4 HS6ST3 PCNX2 DLG1 UBQLN1 FOXJ1 ERC2 AGFG1 KCNIP2
CACNG2 CAMK2A MAPK8IP2 MPP2 ALOX5 ARHGAP15 ELAVL2 CDH9 SMAP2 ITGB4 KIF13B RPRD1A HAPLN4 TMEM59L LPCAT2 RPS14 NAPEPLD ATP8A2 SCIMP PACS2 THSD7A SLC17A7 GRIA4 TANC2 AUNIP
MARCHF1 ACTR3 LPGAT1 STK32A PHLDB1 ATG4C KCNG1 PSD STOX1 ACSL5 KHDRBS2 CDS1 TULP4 SPSB1 NYAP1 PDLIM2 RPL10 CPLX2 PCSK1N CDK17 UGT8 SCN1B MAN1A1 PLXDC2 ST3GAL5
TMCC3 GPR37 ZNF365 TTC9B RIMS1 GRIA1 ITPKA PANX1 MOBP IFITM10 STMN1 TMEM178B SASH3 TLCD3B CADPS DOCK9 RASSF3 TTYH2 JPH1 HS3ST5 SEMA5A UNC79 LMBRD2 TYROBP EDIL3
EFCAB6 RPS4X MAG MAST3 RPL35A MYO1D HAVCR2 PLPPR4 LDB2 ATP8A1 NANOS1 CD33 TBC1D9B RPL4 ROCK2 COMP TTC9 WIPF1 PKD2L1 FAM131B GOLGA7 BCL2L1 IKZF1 ARHGEF28 GPR26
SLC7A6 SH3GL3 KIAA1671 CTTNBP2NL KIF1C-AS1 DOCK10 ZNF804B LITAF FXYD6 SNRPN PICALM IDS MEF2D SYP RPS18 ST8SIA3 SRRM3 PTPN11 CHD5 MAFK LMO3 CHGA CDK5R2 LPAR1 SCRN1
MYH2 BBS9 RPL23A PLEKHA1 APBB2 CMIP TBC1D5 CREB1 STOX2 CLEC7A RPS28 TMEM117 MBP TLN2 PTPN14 PTGDS MYADM KAZN NRGN FAM219A CACNG3 STUM CHRM3 DIP2B RAB8B
CMTM7 SULF2 BCAT1 PTGS2 CYTH1 CNTN2

Study: GSE210580
Link: https://rummageo.com/term-search?q=GSE210580
